Organism: Homo sapiens
Source: Harmonizome dataset NIBR DRUG-seq U2OS MoA Box Gene Expression Profiles
Set type: drug perturbation
Association: gene-drug perturbation associations by differential expression of gene following drug perturbation
Measurement: gene expression by RNA-seq

Increased expression (144):
TIMP1, KISS1, TGM2, ID3, MT2A, ATP6V0B, SAA2, NNMT, ITGB5, CTSB, OAS1, HDAC5, HMGA1, ARPC1B, NPC2, A2M, INSL4, VGF, PLAUR, MYL2, C12orf57, MFAP5, SH3D19, DHCR7, GUK1,
MFSD2B, CD59, TM4SF1, CD63, DPM3, AVPI1, IGFBP7, TNFRSF12A, KIFC3, TSTD1, IFITM3, DMBT1, SCG5, SELENOM, RPS3, BEX2, ETV4, TMSB10, KRT18, IL18, NR4A3, CIB1, FAU, SCARA3, ID1,
RPL18A, ZNHIT1, RHOC, LINC02762, RPS5, RPL18, GNG11, RPS19, NDUFA3, SPHK1, GPR176, FDPS, RPL13A, FST, SAA2-SAA4, MFGE8, LRRC8A, ISG15, PMEPA1, LAMA1, MVD, DNPH1, RNASEK, FDFT1, PSMG3,
SSR4, HRNR, RPL15, RHBDD2, TLE5, DLGAP4, RPLP1, MYL12A, RPL19, LAMTOR4, SERF2, TMBIM1, MYL12B, ANTXR1, FN1, PPIB, PHC2, RPS21, CCN2, KRTAP13-2, RPL28, GET3, NR4A1, MVP, SQSTM1,
SLC3A2, OSBP2, GRN, GLRX, ALKBH7, CST3, RPL38, DRC4, SHC1, IER3, PLPP2, SLAMF9, ITGA3, HLA-E, CRYAB, GSTO1, COX14, SCAMP3, MMP9, UBB, AGTRAP, RPS27, RPS9, FXYD5, SYTL3,
MRPL13, IFITM2, TMEM160, MPG, TMEM208, RHOG, ARPC4-TTLL3, COX5B, ACSS2, AUP1, HDAC9, ETV5, FBXO32, RPLP2, RPS10, CNPY2, LIMCH1, WDR45, ELOB

Decreased expression (127):
- TMSB4X (thymosin beta 4 X-linked)
- TPM1 (tropomyosin 1)
- S100A10 (S100 calcium binding protein A10)
- PDLIM1 (PDZ and LIM domain 1)
- KRT75 (keratin 75)
- GLIPR2 (GLI pathogenesis related 2)
- ANXA2 (annexin A2)
- CLDN4 (claudin 4)
- TAGLN (transgelin)
- EDN2 (endothelin 2)
- PFDN1 (prefoldin subunit 1)
- RBM3 (RNA binding motif protein 3)
- MARCKSL1 (MARCKS like 1)
- CNN1 (calponin 1)
- RHOA (ras homolog family member A)
- HSPB1 (heat shock protein family B (small) member 1)
- SDC1 (syndecan 1)
- HRCT1 (histidine rich carboxyl terminus 1)
- CPA4 (carboxypeptidase A4)
- SPARC (secreted protein acidic and cysteine rich)
- FHL2 (four and a half LIM domains 2)
- RHOB (ras homolog family member B)
- SNAPC1 (small nuclear RNA activating complex polypeptide 1)
- CRABP2 (cellular retinoic acid binding protein 2)
- TUBB2A (tubulin beta 2A class IIa)
- ACTG1 (actin gamma 1)
- YWHAQ (tyrosine 3-monooxygenase/tryptophan 5-monooxygenase activation protein theta)
- HSP90AB1 (heat shock protein 90 alpha family class B member 1)
- TYMS (thymidylate synthetase)
- MTHFD2 (methylenetetrahydrofolate dehydrogenase (NADP+ dependent) 2, methenyltetrahydrofolate cyclohydrolase)
- TXNRD2 (thioredoxin reductase 2)
- MAGED1 (MAGE family member D1)
- NF2 (NF2, moesin-ezrin-radixin like (MERLIN) tumor suppressor)
- GLS2 (glutaminase 2)
- YME1L1 (YME1 like 1 ATPase)
- POTEF (POTE ankyrin domain family member F)
- PLEKHG3 (pleckstrin homology and RhoGEF domain containing G3)
- GPC1 (glypican 1)
- NANOS1 (nanos C2HC-type zinc finger 1)
- FKBP9 (FKBP prolyl isomerase 9)
- EIF3B (eukaryotic translation initiation factor 3 subunit B)
- ALOX5 (arachidonate 5-lipoxygenase)
- NPPB (natriuretic peptide B)
- HNRNPD (heterogeneous nuclear ribonucleoprotein D)
- REXO2 (RNA exonuclease 2)
- CNN3 (calponin 3)
- HNRNPDL (heterogeneous nuclear ribonucleoprotein D like)
- PLK2 (polo like kinase 2)
- MCAM (melanoma cell adhesion molecule)
- MAB21L4 (mab-21 like 4)
- SRP72 (signal recognition particle 72)
- TMEM37 (transmembrane protein 37)
- CALB2 (calbindin 2)
- P4HA2 (prolyl 4-hydroxylase subunit alpha 2)
- RRM2 (ribonucleotide reductase regulatory subunit M2)
- GSTM4 (glutathione S-transferase mu 4)
- TRIM58 (tripartite motif containing 58)
- STMN1 (stathmin 1)
- COL1A1 (collagen type I alpha 1 chain)
- TPI1 (triosephosphate isomerase 1)
- SRSF3 (serine and arginine rich splicing factor 3)
- NEFL (neurofilament light chain)
- KRT80 (keratin 80)
- DYNLL2 (dynein light chain LC8-type 2)
- ANKRD2 (ankyrin repeat domain 2)
- GP6 (glycoprotein VI platelet)
- DCUN1D5 (defective in cullin neddylation 1 domain containing 5)
- HNRNPAB (heterogeneous nuclear ribonucleoprotein A/B)
- SUMO2 (small ubiquitin like modifier 2)
- PRIM2 (DNA primase subunit 2)
- EEF1A2 (eukaryotic translation elongation factor 1 alpha 2)
- FTL (ferritin light chain)
- ERH (ERH mRNA splicing and mitosis factor)
- RAN (RAN, member RAS oncogene family)
- DNAJC5 (DnaJ heat shock protein family (Hsp40) member C5)
- STEAP3 (STEAP3 metalloreductase)
- PFKP (phosphofructokinase, platelet)
- RNF187 (ring finger protein 187)
- RBM15B (RNA binding motif protein 15B)
- CARD10 (caspase recruitment domain family member 10)
- FKBP4 (FKBP prolyl isomerase 4)
- HOMER2 (homer scaffold protein 2)
- CCND2 (cyclin D2)
- TIMP3 (TIMP metallopeptidase inhibitor 3)
- RPS27L (ribosomal protein S27 like)
- JPT2 (Jupiter microtubule associated homolog 2)
- HSPA1A (heat shock protein family A (Hsp70) member 1A)
- EDARADD (EDAR associated via death domain)
- ELAVL1 (ELAV like RNA binding protein 1)
- MAP1B (microtubule associated protein 1B)
- TNNC1 (troponin C1, slow skeletal and cardiac type)
- AKIP1 (A-kinase interacting protein 1)
- ACKR3 (atypical chemokine receptor 3)
- FSTL1 (follistatin like 1)
- XPO1 (exportin 1)
- DDB2 (damage specific DNA binding protein 2)
- KRT10 (keratin 10)
- MN1 (MN1 proto-oncogene, transcriptional regulator)
- PRDX1 (peroxiredoxin 1)
- CYB5A (cytochrome b5 type A)
- HNRNPA1 (heterogeneous nuclear ribonucleoprotein A1)
- MORF4L1 (mortality factor 4 like 1)
- KIF5B (kinesin family member 5B)
- ARL6IP1 (ARL6 interacting reticulophagy regulator 1)
- COTL1 (coactosin like F-actin binding protein 1)
- GALNT2 (polypeptide N-acetylgalactosaminyltransferase 2)
- YBX1 (Y-box binding protein 1)
- HNRNPA2B1 (heterogeneous nuclear ribonucleoprotein A2/B1)
- NUF2 (NUF2 component of NDC80 kinetochore complex)
- PPIL1 (peptidylprolyl isomerase like 1)
- TENT5B (terminal nucleotidyltransferase 5B)
- NPM1 (nucleophosmin 1)
- CCBE1 (collagen and calcium binding EGF domains 1)
- INPP5F (inositol polyphosphate-5-phosphatase F)
- TUBB6 (tubulin beta 6 class V)
- HNRNPU (heterogeneous nuclear ribonucleoprotein U)
- SND1 (staphylococcal nuclease and tudor domain containing 1)
- MAD2L1 (mitotic arrest deficient 2 like 1)
- MCM3 (minichromosome maintenance complex component 3)
- SEMA3B (semaphorin 3B)
- CCT4 (chaperonin containing TCP1 subunit 4)
- CAPN2 (calpain 2)
- SENP6 (SUMO specific peptidase 6)
- PCLAF (PCNA clamp associated factor)
- PTGES3 (prostaglandin E synthase 3)
- MED28 (mediator complex subunit 28)
- APOLD1 (apolipoprotein L domain containing 1)

Gene list: BB-16-BE49_10uM
Dose=10uM, Indacaterol, beta2-Adrenoceptor Agonists targeting ADRB2 (Novartis, 6918554)
Link: https://pubchem.ncbi.nlm.nih.gov/compound/6918554
